Silenced gene: ZCWPW1
Species: Homo sapiens
Database: CM4AI KOLF21J CRISPRi Gene Perturbation Atlas, Harmonizome

Up-regulated genes (201):
ABCB11, FCRL1, SMCO3, TBC1D28, CASK, TTC9B, H3C3, BPIFC, CFHR4, KRT15, C3orf22, TEX13B, INHBC, NEUROD2, TOR1A, TBC1D25, OR52P1, WDR38, CLEC20A, OR3A3, ARHGDIB, DMP1, HSD11B2, B4GALNT1, ITPA,
SLC38A8, DYNLRB2, GCK, SLC9A4, PRODH2, NUDT12, DENND11, MEFV, OR2AT4, PPIL6, CYP20A1, CFAP184, OOSP1, SETDB2, VTCN1, SCPPPQ1, LEP, CD3G, TMEM192, NFYB, IL6, RIMBP3C, EEIG2, ZNF569, OPN5,
LRRC52, CSN2, FAM163A, PRM1, ST6GALNAC2, GJA3, TSKS, PNOC, BEST3, GRM6, PTGDR2, SCNN1D, EDA, FRG2C, BCO1, PSD2, TAS2R13, SLAMF6, KRT40, LTK, TM4SF5, ANGPTL3, OTULINL, ZSWIM2, DMRT2,
ZNF726, ZNF366, CPHXL2, SLC17A3, B3GALT4, QRSL1, ADRA1B, TOPAZ1, AKR1C2, AICDA, FGF5, MPIG6B, SLC6A12, GRXCR1, HNRNPA1, GOLGA8T, MYO1A, KCNJ15, RNASE10, ALOXE3, CYTH4, C8orf74, TRUB2, KY, VAV1,
CTAGE9, LST1, HHIP, RRM1, SERPINB7, TTC24, H4C15, ZAP70, EEF1AKMT4, GARIN5A, LRCOL1, SPATA31C2, CYP21A2, TMX3, CLEC9A, MYCBP, VSIG10L2, USP5, KHDC3L, F7, PGA5, HMGB4, AIMP1, LY6G6C, SCMH1,
VCF2, S100A3, GPR26, CYP1A1, SPRR2A, KIF4B, LCN1, ANKRD53, UTS2R, TRIM15, TG, MGAT4A, RIIAD1, CLEC3A, SIGLEC9, SLC22A7, OR56A5, GNG4, DEFB105A, LRTM3, SENP5, WDR37, ACCSL, ANXA10, CFHR1,
TCF21, PTPN7, OR7C1, AVPR1B, TIPE2, AAAS, OR1M1, GALC, DHRS9, DRAXIN, ARHGEF37, PNMA5, ZAN, LRRC40, CUL4A, ENDOU, UBR3, ITGB3, PTGS2, GPR61, MIB1, CASQ2, DPEP2NB, ANKRD2, ARSH,
TACSTD2, DRC5, NELL2, APOA2, H1-6, ZNF12, PRDM6, MAGEB10, ACO1, GNAT3, RGCC, OR9K2, CST7, AGMAT, FGF9, NKPD1, GJB6, CLEC18B, MKRN3, SCG3, RAD51C, A4GNT, DNA2, SLC6A13, CTAGE15,
LAX1
